Organism: Homo sapiens
Source: Enrichr library RNAseq Automatic GEO Signatures Human
Set type: genes differentially expressed between conditions of a GEO RNA-seq study

Up-regulated or higher (250):
TPM3 MYL12B STMN1 RPL11 HLA-B YBX1 S100A6 UQCRH RPS6 SNRPD2 GADD45GIP1 RPL36 XRCC6 DYNLL1 TKT PLS3 RPL15 GUK1 MORF4L2 HSPB1 NHP2 TUBA1B RPL9 TLN1 PPIA
RPL35 SOD1 UBA52 RPS28 MSN FTH1 FTL TMEM123 ATP5F1E RPL35A TMED2 RPL31 FAU SELENOF RPL37A SERF2 H3-3A PRDX5 PPP1R14B YWHAQ ANXA2 GALNT1 MIF EEF1A1 GAPDH
LAMP1 S100A4 RPL26 PRDX1 NDUFB2 PTMA ST13 ATP5MG TPM4 RPL30 RPL18 PRDX2 RHOC YWHAE TCP1 PFN1 FSTL1 ARF1 PSMB1 CALR RHOA TAGLN UBC RPS21 FOLR1
SEC61G TPM1 TPI1 SRP14 BSG PSMA7 ARPC2 RPS17 TMA7 RPL14 SNU13 ARF4 CD63 NDUFB11 COX7A2 RPS7 FLNA NACA RPS15A S100A16 ANXA5 RPLP0 UQCRQ UBB RPL29
ATP5F1B HMGB1 ALCAM GNAI2 RPS27 CYC1 ATP5IF1 PRELID1 VAT1 RPL34 HLA-A COTL1 PRDX6 NDUFS5 GPX1 PEBP1 RPL36A COX8A RPS3 TGFBI HINT1 EBNA1BP2 RPL19 EIF5A RPL6
PSMB6 SUB1 CHCHD2 OAZ1 AXL TMSB10 RPL37 EEF1G RPL39 LMNA ALDOA NQO1 RPL41P2 TOMM7 RPS9 LDHB HMGA1 RPL10A RPL27 NDUFB6 TAGLN2 RPL7 MCAM PPIB P4HB
TOMM5 ATP5MC2 AURKAIP1 GNAS ANXA1 RPL24 UQCRB TSPO EEF1B2 CFL1 UQCR11 ARPC3 CCT5 ACTB CAV1 MYL12A ROMO1 ELOB COXFA4 VIM BASP1 RPS23 PSMB3 TRMT112 CLTA
HDLBP PLP2 ARPC4 RPS27A COX5B GHITM NDUFA13 CLIC1 NME2 GDI2 RPS24 TMSB4X MT2A ATP5PD HSPE1 RPS25 AKR1C3 MT1E RPL9P8 SLC25A5 EIF3K B2M KRT17 S100A11 TADA3
ATP5PO LDHA RPL8 CDKN2A CAP1 COX6A1 CAPZB RPS12 SLIRP CSDE1 TXN CYCS RPS26 CD24 PERP BTF3 TPM2 COL4A2 FSCN1 PSMB7 SLC25A3 RPLP1 RPS5 RPS19 RPS10
ATP5PB COL5A1 APP LGALS1 PHB1 CD59 RPS4X DSTN COX6B1 MZT2B TUBA4A SSR4 BTBD9 COX4I1 ATP5MF RPS14 ITGB1 DDOST SRP9 UBL5 PSMD8 SEC13 EIF3I ENO1 LRRC59

Down-regulated or lower (250):
RPS2, TTC19, SH3GLB2, RPL12P16, TMEM107, TGIF1, LRRC37A, ZNF354B, PUM2, GNL3, ARID5B, MTA1, C8orf58, RELT, SARM1, HERC2P3, MED25, EIF4A1, MT-ND6, CDC5L, RNF111, RPL4, ZNF75A, GGA3, GIGYF1,
F3, DDX31, RPL5, TAS1R3, TRAF2, KHDC4, GTPBP2, TLE3, ZNF133, SETD1B, AUP1, KDM2B, TTI2, DBP, CBS, PPAN, SPPL2B, TPT1, TTC14, ARHGEF26, ANKRD36, USP7, WDR82, NSMF, RPS3A,
FSD2, TNPO2, ADGRE2, ZNFX1, MAP1LC3B, SIAE, LRRC37A4P, TYSND1, AC010970.2, PLXNA1, RPL23A, DNAJB12, CTC1, SETD6, RMND5B, PPRC1, MYO1G, SLC38A2, SETD1A, TRMT5, HSPA8, ZBTB45, HECTD4, RPL13, CDCA8,
SHF, LRRK1, MYPN, HINT3, GIGYF2, SNHG32, WDR74, PRRG3, NOP53, JAM3, RPL21, ZNF692, MICAL3, AC011330.5, NEURL4, ULK1, ZNF587B, ZNF333, EP400, RNF123, RPL3, ABCC5, PHF12, FASTKD4, TBC1D13,
CPSF4, FAM217B, SUPT7L, CELSR2, POM121C, NLE1, GABRE, RIMKLB, BLTP3A, RPS20, WFIKKN1, CCNT1, CNNM3, RABGGTB, ZNF638, UBXN11, ODF2L, ANK3, MTND1P23, KCNAB2, TFAP2A, FNBP4, SUV39H1, PCSK6, RPS11,
PRDM15, VMP1, MST1R, AKAP10, SACK1A, EIF4A2, ZMYM2, RPS8, ENKD1, TMEM214, FBXO41, NAA40, CHD7, ZNF740, MICA, NEU3, MTRNR2L1, PCNT, RPL17, MT-ND5, POLR3A, RPL27A, DDX39B, INO80, NEMP1,
PLEKHG3, TAF1D, SLC12A3, RPL10, NKTR, POLQ, ABHD3, SMG1P1, AHSA2P, CSPP1, ARRDC1, RPL13A, NUTM2HP, PEAK1, TICRR, CFAP54, BRWD1, BRF1, DGCR8, RPL22L1, MOV10, RUSC1, PTCH2, CCZ1B, GLRX5,
COL27A1, NAV3, PHB2, SGK1, RHOF, GAREM2, KAZALD1, ZDHHC23, GRAMD1B, TMC5, RBM5, B3GNT7, ZNF507, RPL7A, RBMX, RPLP2, TENT4A, RP1-76C18.1, CLK2, MPP3, TSPAN8, KMT2A, WASH5P, COX7C, CPNE7,
EZH2, SH3PXD2A, RPS13, NOP56, SLC7A6, ANGEL1, RPL18A, SLC29A2, CLK3, DKC1, RP11-488L18.4, RPRD1B, RGS16, ESRP2, CSKMT, VAV2, RP11-47I22.4, RANBP1, TMEM184A, NBPF9, SNHG33, PDCD11, SULT1B1, WDR6, SLC27A3,
RPL23, ZNF672, KIAA0753, FANCA, AFG3L1P, SLC46A1, PCNX3, C19orf48P, DKK1, RPSA, SCYL3, BRD4, POLH, HNRNPH3, SMG1P4, USP31, ZNF335, CSAD, RPL32, GRAMD4P3, DENND4B, GPRC5A, RACK1, AKAP13, IQCB1

Gene set: Screen Isoginkgetin Blocks Elongation GSE86857 12
Study: GSE86857
